Organism: Homo sapiens
Source: Harmonizome dataset LINCS L1000 CMAP Signatures of Differentially Expressed Genes for Small Molecules
Set type: small molecule perturbation
Association: gene-small molecule associations by differential expression of gene following small molecule perturbation
Measurement: gene expression by L1000 assay

Increased expression (99):
- 1060P11.3
- ABAT (4-aminobutyrate aminotransferase)
- ADAM9 (ADAM metallopeptidase domain 9)
- AKAP12 (A-kinase anchoring protein 12)
- ALDH3A2 (aldehyde dehydrogenase 3 family member A2)
- ALDOC (aldolase, fructose-bisphosphate C)
- ARHGAP29 (Rho GTPase activating protein 29)
- ARMCX2 (armadillo repeat containing X-linked 2)
- ATP6V1D (ATPase H+ transporting V1 subunit D)
- BST2 (bone marrow stromal cell antigen 2)
- CA2 (carbonic anhydrase 2)
- CALM1 (calmodulin 1)
- CD74 (CD74 molecule)
- CEACAM1 (CEA cell adhesion molecule 1)
- CEP15 (centrosomal protein 15)
- CES2 (carboxylesterase 2)
- CFI (complement factor I)
- CLC (Charcot-Leyden crystal galectin)
- COPG1 (coat protein complex I subunit gamma 1)
- CRIP2 (cysteine rich protein 2)
- CYLD (CYLD lysine 63 deubiquitinase)
- DDAH1 (dimethylarginine dimethylaminohydrolase 1)
- DHRS2 (dehydrogenase/reductase 2)
- DSTN (destrin, actin depolymerizing factor)
- EEF1A2 (eukaryotic translation elongation factor 1 alpha 2)
- EMP2 (epithelial membrane protein 2)
- EPHX1 (epoxide hydrolase 1)
- ESYT1 (extended synaptotagmin 1)
- FASTKD5 (FASTK mitochondrial RNA regulator 5)
- FNBP1L (formin binding protein 1 like)
- G6PD (glucose-6-phosphate dehydrogenase)
- GALNT10 (polypeptide N-acetylgalactosaminyltransferase 10)
- GOLM1 (golgi membrane protein 1)
- H1-2 (H1.2 linker histone, cluster member)
- HPSE (heparanase)
- HSPA1A (heat shock protein family A (Hsp70) member 1A)
- IFI6 (interferon alpha inducible protein 6)
- IFIT1 (interferon induced protein with tetratricopeptide repeats 1)
- ITGA3 (integrin subunit alpha 3)
- JPT1 (Jupiter microtubule associated homolog 1)
- JUND (JunD proto-oncogene, AP-1 transcription factor subunit)
- KDM5A (lysine demethylase 5A)
- L1CAM (L1 cell adhesion molecule)
- LRP4 (LDL receptor related protein 4)
- LRRN3 (leucine rich repeat neuronal 3)
- MAB21L2 (mab-21 like 2)
- MAF (MAF bZIP transcription factor)
- MGP (matrix Gla protein)
- MPPED2 (metallophosphoesterase domain containing 2)
- MT1E (metallothionein 1E)
- MT1H (metallothionein 1H)
- MT1X (metallothionein 1X)
- MT2A (metallothionein 2A)
- MTMR11 (myotubularin related protein 11)
- MVP (major vault protein)
- MXI1 (MAX interactor 1, dimerization protein)
- NCAM1 (neural cell adhesion molecule 1)
- NDFIP1 (Nedd4 family interacting protein 1)
- NFIB (nuclear factor I B)
- NOSIP (nitric oxide synthase interacting protein)
- NPTX2 (neuronal pentraxin 2)
- NR4A2 (nuclear receptor subfamily 4 group A member 2)
- NSFL1C (NSFL1 cofactor)
- PCLO (piccolo presynaptic cytomatrix protein)
- PDE6D (phosphodiesterase 6D)
- PEG10 (paternally expressed 10)
- PEG3 (paternally expressed 3)
- PKM (pyruvate kinase M1/2)
- PLA2G15 (phospholipase A2 group XV)
- PLAT (plasminogen activator, tissue type)
- PLCB3 (phospholipase C beta 3)
- PLD3 (phospholipase D family member 3)
- POLB (DNA polymerase beta)
- PRAME (PRAME nuclear receptor transcriptional regulator)
- PRKAR2B (protein kinase cAMP-dependent type II regulatory subunit beta)
- PRKCA (protein kinase C alpha)
- PRKCI (protein kinase C iota)
- PRSS2 (serine protease 2)
- PTN (pleiotrophin)
- RAB11FIP1 (RAB11 family interacting protein 1)
- RBKS (ribokinase)
- RGS2 (regulator of G protein signaling 2)
- RPS6KA2 (ribosomal protein S6 kinase A2)
- RTN2 (reticulon 2)
- SCGB2A2 (secretoglobin family 2A member 2)
- SCML1 (Scm polycomb group protein like 1)
- SFTPB (surfactant protein B)
- SLC16A4 (solute carrier family 16 member 4)
- SMARCD3 (SWI/SNF related BAF chromatin remodeling complex subunit D3)
- SRGN (serglycin)
- TAX1BP1 (Tax1 binding protein 1)
- TFPI (tissue factor pathway inhibitor)
- TKTL1 (transketolase like 1)
- TNFSF10 (TNF superfamily member 10)
- TNNT1 (troponin T1, slow skeletal type)
- TUBB2A (tubulin beta 2A class IIa)
- TUBB2B (tubulin beta 2B class IIb)
- TUFT1 (tuftelin 1)
- ZCCHC24 (zinc finger CCHC-type containing 24)

Decreased expression (96):
- IKZF1 (IKAROS family zinc finger 1)
- LUM (lumican)
- BCL2 (BCL2 apoptosis regulator)
- BCL11A (BCL11 transcription factor A)
- COCH (cochlin)
- SLC35F2 (solute carrier family 35 member F2)
- MYC (MYC proto-oncogene, bHLH transcription factor)
- ANP32B (acidic nuclear phosphoprotein 32 family member B)
- PLCG2 (phospholipase C gamma 2)
- AEBP1 (AE binding protein 1)
- CD79A (CD79a molecule)
- DCN (decorin)
- WIPF1 (WAS/WASL interacting protein family member 1)
- RCN1 (reticulocalbin 1)
- QPRT (quinolinate phosphoribosyltransferase)
- CDK2AP1 (cyclin dependent kinase 2 associated protein 1)
- SIK1 (salt inducible kinase 1)
- PRPS2 (phosphoribosyl pyrophosphate synthetase 2)
- IGHM (immunoglobulin heavy constant mu)
- BDH1 (3-hydroxybutyrate dehydrogenase 1)
- NSMAF (neutral sphingomyelinase activation associated factor)
- ADM (adrenomedullin)
- LAMC1 (laminin subunit gamma 1)
- TMEM123 (transmembrane protein 123)
- TCF12 (transcription factor 12)
- TLCD3A (TLC domain containing 3A)
- SLC2A1 (solute carrier family 2 member 1)
- IRAG2 (inositol 1,4,5-triphosphate receptor associated 2)
- STAP1 (signal transducing adaptor family member 1)
- DNPH1 (2'-deoxynucleoside 5'-phosphate N-hydrolase 1)
- CLU (clusterin)
- MFAP5 (microfibril associated protein 5)
- ADAM12 (ADAM metallopeptidase domain 12)
- UBE2E1 (ubiquitin conjugating enzyme E2 E1)
- KRT13 (keratin 13)
- ATF5 (activating transcription factor 5)
- MAP7 (microtubule associated protein 7)
- MS4A1 (membrane spanning 4-domains A1)
- AHNAK2 (AHNAK nucleoprotein 2)
- DUSP6 (dual specificity phosphatase 6)
- CTPS1 (CTP synthase 1)
- CLIC4 (CLIC family member 4)
- KEAP1 (kelch like ECH associated protein 1)
- SLC5A6 (solute carrier family 5 member 6)
- APOD (apolipoprotein D)
- TACSTD2 (tumor associated calcium signal transducer 2)
- LYPLA1 (lysophospholipase 1)
- FABP5 (fatty acid binding protein 5)
- COL4A6 (collagen type IV alpha 6 chain)
- PAX5 (paired box 5)
- GAS1 (growth arrest specific 1)
- PTPN6 (protein tyrosine phosphatase non-receptor type 6)
- PDGFRL (platelet derived growth factor receptor like)
- MXRA5 (matrix remodeling associated 5)
- CYBA (cytochrome b-245 alpha chain)
- MICALL1 (MICAL like 1)
- KRT6A (keratin 6A)
- KLF4 (KLF transcription factor 4)
- CKAP4 (cytoskeleton associated protein 4)
- GSTO1 (glutathione S-transferase omega 1)
- ALCAM (activated leukocyte cell adhesion molecule)
- PTPRC (protein tyrosine phosphatase receptor type C)
- GUCY1A1 (guanylate cyclase 1 soluble subunit alpha 1)
- ADA (adenosine deaminase)
- DHRS7 (dehydrogenase/reductase 7)
- GPX2 (glutathione peroxidase 2)
- LTF (lactotransferrin)
- IRAK1 (interleukin 1 receptor associated kinase 1)
- KRT14 (keratin 14)
- KRT6B (keratin 6B)
- SLC27A2 (solute carrier family 27 member 2)
- DCLK1 (doublecortin like kinase 1)
- SERPINF1 (serpin family F member 1)
- TRAF1 (TNF receptor associated factor 1)
- TNFRSF17 (TNF receptor superfamily member 17)
- MAP3K5 (mitogen-activated protein kinase kinase kinase 5)
- ELOVL6 (ELOVL fatty acid elongase 6)
- POU2AF1 (POU class 2 homeobox associating factor 1)
- P2RX5 (purinergic receptor P2X 5)
- UPK1B (uroplakin 1B)
- CYB5R2 (cytochrome b5 reductase 2)
- LAMB1 (laminin subunit beta 1)
- SLC39A8 (solute carrier family 39 member 8)
- VPREB3 (V-set pre-B cell surrogate light chain 3)
- PERP (p53 apoptosis effector related to PMP22)
- XPO7 (exportin 7)
- APOA2 (apolipoprotein A2)
- CCL19 (C-C motif chemokine ligand 19)
- CD48 (CD48 molecule)
- PTK2 (protein tyrosine kinase 2)
- SUV39H1 (SUV39H1 histone lysine methyltransferase)
- IGHD (immunoglobulin heavy constant delta)
- SPON2 (spondin 2)
- PXDN (peroxidasin)
- MSMB (microseminoprotein beta)
- SPRY2 (sprouty RTK signaling antagonist 2)

Set: BRD-K69840642_HDAC6 inhibitor ISOX_WSUDLCL2_6.0_h_10.0_um
